CPC017 A549 24H-sdz 21009-10.0
Homo sapiens, Enrichr library LINCS L1000 Chem Pert

Set type: genes differentially expressed after treatment with a drug or compound
Resource: https://clue.io/

Up-regulated or higher (48):
EIF3M HNRNPA3 AMZ2 AMOT TP53BP1 DSG2 ALDH6A1 CASP6 TDRD3 VAV3 CYP2E1 CCL8 NAXD ASPH NUBP2 GMNN APOC1 GNB5 MSH6 CA12 CALY BATF FZD9 AHCYL2 CYB5B
CIZ1 STAMBP GHR ARHGAP28 WASHC3 ITIH4 ADGRE5 DLGAP1 GUF1 CBFA2T2 YIPF1 ABL1 CFAP45 CLTA TMEM258 ANAPC5 CACYBP NOTCH1 EP400 DCAF6 DECR2 APOBEC3A CHRDL1

Down-regulated or lower (26):
AASS ABCC5 ADCY2 ANXA11 ARHGAP33 ARID4B ATP2A3 BLK CCNC COMMD8 CROCCP3 CYP51A1 FAM149B1 FBLN2 HBB HLF HLTF ITPK1 MVB12B POLE2 RAB4A RPL18 SH3BP5 ST7 STK38
TM4SF1
